BRD-A19500257_geldanamycin_A375_24_h_0.37_um
Homo sapiens, Harmonizome dataset LINCS L1000 CMAP Signatures of Differentially Expressed Genes for Small Molecules

Set type: small molecule perturbation
Association: gene-small molecule associations by differential expression of gene following small molecule perturbation
Measurement: gene expression by L1000 assay

Increased expression (106):
SLC27A3, FADS3, HSPA6, FTH1, ODC1, ZMAT3, PDGFC, ACKR3, PLAGL1, PDCD4, CCN5, KIZ, DDB2, COBLL1, CA11, HSPA9, PIK3R3, SNX6, CBLB, CDKN1A, GDF15, GAS6, RGS1, COL8A2, CCND2,
HSPH1, CES2, GJA1, FDXR, COL9A2, SESN1, PFKM, LRPPRC, KCNH2, S100A8, PTGDS, PCP4, CRYAB, ASS1, DLD, SAMSN1, XIST, RPS21, MDM2, NXN, MEST, FAS, FAM117A, BEX4, 1060P11.3,
HSPA4L, SLC11A2, USP3, SNCAIP, CXCL13, REPIN1, FXR1, HSPA8, TNFRSF10B, CELF2, RGS2, P3H2, NEFH, KRT17, FBN2, LRRC8D, RCN1, PTGS1, HLA-DQA1, BMP4, DYRK4, BAZ2B, DNAJB6, GBP1, PLXNB2,
DSE, TRIM22, IL32, STAR, RPL31, CFB, DLK1, PLD3, TLK2, CITED2, COL4A5, SNHG32, RPS27L, TNFSF4, ATF3, ALCAM, RGS10, CCNG1, ST13, TFDP2, KAZN, PTGER4, NUPR1, KRT13, TNNT1,
CYFIP2, CXCL10, QPRT, GLUL, TOX, PEG3

Decreased expression (166):
AKAP12, ALDH1A3, ANO1, APOBEC3B, ARHGAP12, ASF1B, ASPH, ATAD2, AURKB, AZGP1, BCAR3, C1QTNF3, CBFB, CCNA2, CCND1, CCNE2, CD24, CDC25A, CDC6, CDCA4, CDK2, CEACAM6, CEMIP2, CENPU, CNIH3,
COL4A2, COL9A3, CSGALNACT1, CXCL14, CYP1B1, DCBLD2, DKK1, DLX2, DNM1L, DTL, DUSP4, DUSP5, DUSP6, EDNRB, EFNB2, EGR3, ELK3, EMP1, ENO1, ERBB3, EREG, ETV1, ETV5, EXOSC4, F2RL1,
FABP5, FABP7, FEN1, FGF13, FOSL1, FOXM1, FZD7, GATM, GINS2, GLRX, GNG11, HES1, HLA-DMA, HLA-DPA1, HLA-DRA, HLA-DRB1, HMGA2, HOPX, ICAM3, ID3, IER2, IER3, IGFBP3, IMPA2, INHBA,
IRS2, ITGA6, JAG1, JPT1, KCNE4, KLF6, KYNU, LAMB1, LGALS3, LIF, MARCKSL1, MCL1, MCM4, MELK, MGLL, MIA, MMD, NEFL, NES, NET1, NETO2, NQO1, NRGN, NRN1, NRP1,
OSBPL10, PDGFRA, PHLDA1, PHLDA2, PLAT, PLAU, PLEC, PLPP3, PMEPA1, PMP22, POLD4, POLE2, POSTN, PPARG, PPIF, PPP3CA, PRKD3, PRSS3, PTPN12, QPCT, RBMS1, RCAN1, RFC2, RNF128, RRM2,
S100A11, SERPINA3, SERPINE2, SFRP1, SKAP2, SLC20A1, SMAGP, SNAI2, SOX11, SPARC, SPATS2L, SPRY2, SPRY4, SRPX, SRSF1, STK17A, STX1A, SYNM, TAGLN2, TCN1, TFAP2B, TFPI2, TGFBI, TGFBR2, TIAM1,
TIMP3, TIPARP, TLE1, TLR4, TM4SF1, TMBIM6, TNC, TRIM9, TUBA4A, TUBB3, TUBB4B, UBR7, USP1, VCAN, WSB2, WWTR1
